Cell-essential genes in COV318
Homo sapiens, BioGRID ORCS

To identify gene hits at an FDR < 0.05, ORCS estimated FDRs for the CERES Avana dataset using customized gold-standard positive and negative sets of genes. The custom positive set included genes essential in at least 90% of cell lines in both the CERES Avana dataset (PMID:29083409) and the 10 lines included in Bertomeu et al. (PMID:29038160). The custom negative set included genes essential in zero cell lines from one of the two datasets and in <=10% of the other dataset.

Cells: COV318 (Ovarian Cancer Cell Line)
Setup: Timecourse, 21 Days
Phenotype: cell proliferation
Library: Avana (CRISPRn, knockout, Cas9)
Format: Pool, negative selection
Genes scored: 17670
Analysis: CERES
Hit criterion: Score.2 (FDR) < 0.05
Study: Meyers RM (2017), PMID 29083409

Hits (1791):
COPB1, POLR2L, PSMB3, SMU1, RAN, PSMD7, PHF5A, PSMA1, PUF60, TXNL4A, SNRPD1, PRPF19, POLR3A, EEF2, GINS2, PAFAH1B1, VPS25, MED30, SS18L2, RPS20, CHAF1B, PSMD14, ETF1, RUVBL1, PRPF8,
HNRNPK, SNRNP200, SNRPF, PSMA6, TBC1D3C, CDK1, POLR2J, DHX37, KPNB1, SRSF3, RRM2, UTP15, RNGTT, SNRPA1, UTP4, TIMELESS, BUB3, ATP6V1B2, SRSF7, SNRPE, MAK16, TRMT112, RBM22, LUC7L3, MTBP,
RPL12, RRM1, XAB2, RFC2, CDC23, NUDT21, ATP6V1F, CDC123, RPL10A, BUB1B, RPL3, CDK7, NCBP2, ECD, DNAJC17, SF3A1, LSM2, AARS1, CIAO3, RPL9, RPL27, SNRPD2, YARS1, RPA1, WEE1,
XRCC6, DDB1, PCNA, PRIM1, ANKLE2, CDC16, POLE, TARS1, POLR2I, SF1, UBTF, PSMD3, CCT3, SARS1, PSMB4, PDRG1, RPS29, MED11, CDC45, CHMP6, MASTL, RPL4, RACK1, RPL8, PSMA3,
RPL37, ANAPC11, EIF3A, TUBGCP2, EIF2S1, KIF11, BIRC5, CLTC, DBR1, VCP, SF3A2, ATP6V0C, PSMB5, CDC5L, NEDD8, PSMA5, SFPQ, RPL23, NEDD1, POLR1A, WDR55, RUVBL2, INTS11, PRC1, SUPT6H,
SPOUT1, SPC24, DYNLRB1, WDR43, NSF, PPWD1, POLR1C, CKAP5, UBL5, PSMA4, COPG1, PSMB6, YJU2, POLR3H, POLR2E, BRF2, KARS1, SBNO1, TUBB, AURKB, POLD3, FAU, SAP30BP, SF3B5, ESPL1,
PELP1, DHX15, NARS1, GUK1, TCP1, TRNT1, SAE1, EIF1AD, MTREX, COPB2, POLR3K, CDCA8, MARS1, PWP2, WDR82, POLR3B, MMS22L, ALG11, PSMA2, RPL18, SBDS, SF3B3, PSMD6, ATP6V1A, SOD1,
NACA, ARIH1, RPS9, CHMP2A, MAD2L2, RPL14, HAUS1, USP5, CNOT3, CARS1, PSMC3, TSR1, FARSB, EIF4A3, RSL24D1, EIF3I, RPS6, CLNS1A, RBM8A, SNRPB, RPP21, TBC1D3H, RPL7A, COPS5, U2AF1,
RPS17, EXOSC8, POLE2, KIF18A, ANAPC2, NUP85, HAUS5, RFC3, EIF5, RPS15A, EXOSC4, LTO1, ELOB, NDC80, NIP7, SNU13, RPL7, TOP2A, DPAGT1, UFD1, XPO1, IARS1, GPN2, RNPC3, CHEK1,
ORC6, U2AF2, RPLP2, DDX54, WBP11, TXN, GEMIN5, RPL19, RPN1, GAPDH, SSRP1, POLR2B, PABPN1, WDR18, CIAO1, RAD21, OSGEP, POLR2C, PRPF31, GINS1, DDX42, SEC13, BUD31, RPS11, SRSF2,
SF3B4, SSU72, ATP6V0B, PSMD13, POLR2A, SNRNP70, CWC22, CENPN, NOP16, SDE2, PRELID1, CENATAC, ISCU, SMC2, COPZ1, CDC7, RPS13, RPL11, SRP54, RPL32, VARS1, DTL, LYRM4, HSPA9, GSPT1,
GTF2A2, INTS3, DDX10, CTCF, TRAPPC1, SNAPC5, DTYMK, COPS3, CDC27, TINF2, LSM7, RPL31, CSNK2B, TRAPPC4, PPP4C, COPA, NUF2, TRIAP1, CCT4, TANGO6, DUT, NCBP1, DDX49, CDC20, PSMC5,
ABCE1, ANAPC4, MIS18A, SMG1, PSMA7, PLK1, TAF1C, GTPBP4, MCM7, ALDOA, GPN3, CDK2, SNAPC1, SF3B2, ARL2, DONSON, RPL18A, CENPK, CHERP, CPSF1, CENPW, RAD9A, PSMD4, GPN1, EIF3CL,
PCBP2, BUD23, COPS6, YRDC, NOC3L, EIF3B, RSL1D1, URB1, ATP6V1G1, SNRNP25, RPS16, HNRNPH1, ALG2, DHX8, RABGGTA, INTS9, TRAPPC3, TIMM10, NUS1, SNW1, RPS25, HSPE1, EIF3G, NUP93, RPS18,
ERH, SMC3, RRP12, PDCD11, POLR2K, EIF3E, MYC, RPL27A, ZMAT2, SNRPC, NUTF2, SNRPG, MCM5, MED1, SLC39A7, ISY1, PRPF6, ECT2, PPIL1, TRAPPC8, NFS1, TONSL, DYNC1H1, RPS12, WDR74,
HARS1, LRR1, CTDP1, RBM14, MED8, AIRIM, UBE2N, ZNF830, CPSF4, NCAPG, FBL, SMNDC1, POLR2D, EIF3D, DAD1, VPS28, CCT2, RPAP1, PSMD1, RACGAP1, JAZF1, EFTUD2, PI4KA, SNAPC2, PSMC6,
NAE1, SF3B1, SRSF10, PMPCA, UBE2M, GTF3A, CHD4, UTP20, LSM6, SUPT16H, ZMAT5, TTC27, USP36, PDCD2, DCTN5, POP5, LONP1, RBM25, RABGGTB, NOL10, RPL5, PHB2, TOMM22, ACTL6A, RCC1,
TUBG1, DHX33, DHDDS, EIF2B2, POP1, RAE1, CCT5, NSA2, RFC5, SMARCB1, DCTN6, PRPF4, NAA15, HYOU1, TUT1, SNF8, DYNC1I2, NOB1, CHAF1A, LSM8, GTF2B, CDC37, CDT1, YKT6, RPS28,
SYF2, DNAJC9, PFDN2, CDK9, CAPZB, RPL13, SLU7, RPL35, VHL, AFG2B, EXOSC5, SLC7A6OS, PRELID3B, EXOSC2, GEMIN6, QARS1, KIF23, TICRR, YARS2, ZNF207, EIF2B3, SNRNP35, TAF6, RPL17, UPF1,
RPS8, IK, INTS4, INTS5, INTS1, EIF4A1, PREB, MRPL21, THOC7, IMP4, MED22, PMF1, PKMYT1, SRSF1, SMG6, MCM2, SGO1, ATP2A2, WDR7, RPAIN, ZNHIT2, CUL1, UFM1, NOP2, RBMXL1,
NAT10, CDC6, ARCN1, SRRM1, TRAPPC11, MCM6, POLR3F, FBXO5, PPA1, DDX41, SNAPC3, PIK3C3, TMED7, RPA3, ZPR1, PLA2G10, TRRAP, LSM3, PSMB7, HSPD1, CDC42, CFAP298, NPLOC4, WDHD1, PRPF38A,
PSMB2, FERMT2, DNM2, CNIH4, DDX55, POLR2F, HNRNPM, HDAC3, DDX56, SAP18, SACM1L, SYMPK, GTF2E1, PSMG4, ACTR2, POLR1B, NRBP1, WARS1, SMN2, IMP3, RPS3, SART3, TBCB, HMGCS1, MIS18BP1,
CDCA5, MFAP1, MTOR, DDX47, SRSF11, ATP1A1, NAA50, PPP1R12A, SMG5, INCENP, GINS4, KANSL3, EP400, GRPEL1, TXNRD1, PKM, SEC61A1, RPL24, XRN2, IARS2, THOC3, CEP131, MMS19, GGPS1, TTK,
NDOR1, NIFK, PAXBP1, TARDBP, DDX11, KRI1, OR4F4, RPS3A, UQCRH, CMTR1, H3C15, DNM1L, BRIX1, NVL, NOC4L, TERF2, SNUPN, RPTOR, RRP7A, METTL16, BMS1, TRAPPC5, NOP58, RPS19, POLA2,
ATP6V1E1, MCM4, PES1, MED26, IPO11, PAK1IP1, EIF4G2, EIF3H, TSPYL5, CLP1, POLD1, RPS15, ELL, UBR4, MED4, POLR2H, SHQ1, HNRNPC, RPL38, EIF2B1, PPAN, RBM19, GOSR2, ST20-MTHFS, TOP3A,
PSMD11, PABPC1, NUP88, PTPA, UTP3, FAM86B1, RPL23A, RANGAP1, PPP6C, NUP133, CSTF3, RPS23, PRKRA, TUBGCP3, UBE2I, SRBD1, CCNA2, DDX23, RPL37A, RPA2, SPC25, NAPA, COPS4, CEP43, UBC,
ILF3, RAD17, CHMP5, URI1, SNRNP27, SRP14, TICAM2, TNPO3, RPL15, CRCP, FNTB, SNRPD3, THOC5, NMD3, UBA2, SENP6, WDR77, RNMT, WDR12, TAF7, LETM1, RPL26, EIF3M, TAF5, ITGAV,
SEPHS2, BRD4, HNRNPU, NLE1, TUBGCP6, ELP6, RPP40, TLN1, ATP6V1H, TUBGCP4, ADAR, ACTR8, PHB1, RPS24, ZC3H8, WDR70, ACTR6, ZNF559, MED6, CTR9, EIF4E, GINS3, PPP1R10, IFITM3, BOP1,
AQP7, HSPA5, DARS1, VMP1, BORA, GALP, EMC7, USPL1, RPS5, TERF1, HNRNPL, SRP72, WNK1, SKP2, SKA3, EPRS1, AP2S1, NELFB, PMPCB, WDR5, TFRC, METTL14, MED7, NUP160, OIP5,
THAP1, TBCA, NUP62, UBA5, CIAO2B, PFDN6, AHCTF1, LSM4, HAUS6, PELO, FCF1, RRS1, NOP10, ATP6V1C1, PLRG1, POLR1H, SMC4, CIAPIN1, UTP18, BYSL, ELP3, NOL6, SUPV3L1, PRMT1, PAM16,
MAD2L1, UBE2L3, TUBGCP5, RPP30, GPS1, EEF1A1, WDR75, VIRMA, H2BC11, RMP64, CHCHD4, NXF1, BCLAF1, PYROXD1, BANF1, MDN1, PCBP1, HINFP, TIMM44, GRWD1, RPLP1, PSMD12, ELOC, VMA22, KIN,
IPO7, RPS27A, TPR, HAUS4, SRP68, SON, SKP1, H2BC13, TFIP11, NUP214, DMAP1, LRRC37A3, ELP5, ZNG1B, RPS7, DHPS, CPSF3, RIOK2, CACTIN, PPP1R8, NOP56, POLR3E, PPP2CA, CDIPT, NUP98,
RBBP5, PCF11, MED17, RPL36, AQR, KRABD5, FARSA, CCDC174, MNAT1, TSEN2, ANAPC15, UPF2, AFG3L2, EIF3F, EXOSC10, AP2M1, CCNH, COG3, RBM17, SYS1, EWSR1, GMPPB, RRP1, MPHOSPH10, PSMC1,
PGAM1, PRRC2A, SEH1L, RTCB, XPO5, CEBPZ, CPSF2, NRDE2, GTF2H1, RPLP0, NOP14, PWP1, SUPT5H, TOMM40, NUP43, RPS2, DDX27, MRPS21, TSG101, MRPL33, RBM39, RBM28, RPF2, CENPT, NUP205,
ILF2, PTPN23, CCAR1, PRPF3, ANAPC1, PRMT5, SPCS2, PLK4, GARS1, RPSA, ABCF1, PCID2, POLR1E, FOXD4, EFL1, NCKAP1, RPS14, MRTO4, TAF2, KLC2, PPIL4, ACO2, DNAJC8, ANKRD20A2P, TBCD,
PPARGC1B, GTF2E2, TPX2, PPY, ELAC2, MED21, PGD, TMED2, MVK, CCT6A, CSTF1, RGPD6, FAM25G, SCFD1, CRIPTO, LTV1, SF3B6, EBNA1BP2, FAF2, CYCS, PSMD2, CHCHD1, RPL34, FMC1-LUC7L2, GBF1,
CCT8, RPS19BP1, ARPC4, EXOSC6, VPS33A, CRNKL1, ZBTB11, GTF2H4, EMC3, AGAP6, SNIP1, SART1, ZBTB35, HYPK, NRF1, PTBP1, TMA16, PAX8, MED9, ZNF574, POLR2G, TSEN54, PAF1, TOPBP1, CRKL,
HIRA, GLE1, RBBP4, SUMO2, EIF4B, SF3A3, MEPCE, WDR1, KAT8, RPP14, THOC1, STARD7, RBBP6, ATP6V1D, BANP, COPE, GNB1L, UTP23, ALG1, H2BC4, ZNF492, NOL9, HAMP, CTNNBL1, COPS8,
NFYC, PPIL2, TTC1, SEC16A, CHTF8, NFYB, NOL12, PSME1, SPDL1, PSMB1, MRPL49, PNN, MVD, MAT2A, ADSL, STRAP, TAF10, MOCS3, AURKA, RFT1, HEATR1, SARNP, GFER, ANAPC5, WTAP,
ESF1, GEMIN4, CUL2, NPM1, STX18, POTEG, UBAP1, TIPIN, ARMC7, ITGB1, NHP2, EXOSC7, CFLAR, RBM48, PYM1, PRPF38B, CDC73, POLR1F, OTOP1, SLC25A28, TBCC, RPL6, ERCC2, HGS, NELFA,
RPL36AL, VPS13D, IFITM2, DDX18, DCTN3, HMGB1, ATP5MF, XRN1, DBF4, SEC61G, URM1, TBC1D3B, SMC6, TAMM41, GJA3, MYBL2, YJU2B, CCT7, DDOST, ATR, GTF3C6, AHCY, MYBBP1A, MRPL10, BDP1,
UBA3, FDXR, TRAF2, KRR1, SPDYE1, NSMCE2, SRRM2, PC, NUDC, YPEL5, MCM3, TTI1, ATF4, DIS3, PNPT1, LSM5, PSMD8, MED20, NCAPD2, NOP53, MIS12, ELP1, ALG14, ESS2, RTF2,
LCE1C, SPRTN, NUBP2, TNNT2, RPL30, AFG2A, USP18, USP37, GRB2, MCM3AP, RBX1, USP8, ALG1L1P, TPI1, RFFL, RBBP8, RRN3, PPP1R11, SRFBP1, EIF4G1, CENPA, SNAPC4, INTS2, PSMG3, NCAPH,
TIMM9, STRIP1, SGF29, KRTAP5-7, LARS1, GGTLC2, DCLRE1B, DNAJA3, TUBA1C, YTHDC1, WDR3, SPATA31A6, GTF2H2C, RAC1, MRPL27, EXOSC3, H2AC20, H3C13, PDAP1, HSPE1-MOB4, TMSB10, FNBP4, TAF8, INTS8, NOP9,
EEFSEC, NSMCE3, SDHD, DYNLL1, MRPS23, FIP1L1, CENPC, NCAPD3, SRCAP, SOD2, GSDMA, GNL2, CUL3, EIF2B4, ICE1, SUGP1, MRPS14, RPL28, CCNB1, DENR, NMT1, EEF1B2, H2BC6, RNF8, TGS1,
RPS21, VPS51, VPS18, SEPSECS, GTF2F2, VPS41, RCL1, RIOK1, GTF2A1, UBE2G2, MRPS16, DPH1, DOHH, POU5F1B, KAT5, KTI12, ZC3H18, TOMM20, ENO1, SFSWAP, ATRIP, TCOF1, RNF4, INS, MARS2,
CSE1L, PGS1, TUBA1B, RBAK-RBAKDN, RTTN, LENG8, GPX4, ZNG1C, CHMP7, UBA52, KCMF1, SDC1, EEF1G, TMEM258, ZNF254, EEF2KMT, OR2T3, MRPL45, PPIE, HLA-C, CDC40, EIF2B5, SETD1A, TACC3, DDX5,
FOXM1, POLD2, NPAT, OR1J1, NSMCE1, SLC25A10, POLR3C, EIF6, DPY19L2, NAA20, CCND1, CHMP1A, RRP15, CPSF6, FEN1, PPP1R2, RAD51, CYC1, AGAP5, SNRNP40, NOC2L, RNF14, RARS2, DDX24, ZNF407,
NUCLEOLIN, INTS14, HMGN2, RTF1, KRT10, KDM2A, CWF19L2, RELA, CCDC59, CDK11A, NDUFS5, TEX10, GCN1, NFKBIE, TTI2, SRSF6, TBL1XR1, FXN, ZNHIT3, EIF5A, NCAPG2, HAUS3, KRTAP4-2, VMA12, SLC22A8,
SDAD1, UQCRFS1, PPP2R3C, RNPS1, RPAP3, OR7A17, DDX20, BNIP1, CCNE1, MRPL16, RIF1, MRPL53, OSTC, PRPF40A, ASH2L, CINP, NDE1, RANBP2, DDX51, RPN2, THG1L, MRPL12, BRF1, KCNK4, GNL3,
VARS2, SOCS3, TMED8, POT1, WSCD2, AK6, XRCC5, TRAIP, ARPC2, MRGBP, SIN3A, TEN1, AKIRIN2, C9orf78, ATP5F1B, TBL3, COG2, ACTB, RPL41, RNF168, FAM32A, POLRMT, YEATS2, SCAP, SRF,
MRPL38, LINC03124, NUMBL, NOL8, YAE1, U2SURP, KRT17, CMPK1, KANSL2, ZNF253, VPS37A, RTRAF, ALYREF, PPIA, TUBB8, DHX16, MIOS, STAT5A, HSCB, TEDC1, TM7SF2, NDUFAB1, H2AX, CSNK1A1, RFC4,
CHMP4B, H2BC14, ESRRA, PPP4R2, XRCC3, POLR3D, RPL29, RARS1, PSMG2, RBM4, CTU2, MEX3A, EXOC7, NSRP1, JHY, ISG20L2, PHAX, ZFC3H1, SOX10, SDHC, OR2M3, GEMIN7, CFDP1, GTF3C2, CNN2,
ZNF317, PDCD6, ATP5F1D, GOLGA6A, NUP107, RMI1, UFL1, H2AC12, SMARCA4, ACTR1A, WDR25, PSMC4, DXO, CENPH, TPP2, ZNF217, TPT1, MSTO1, SRP19, CCNK, SYT1, NAA35, SLC35B1, RPE, PSMC2,
MRPL57, PPP2R1A, ZCRB1, SDHAF2, TFDP1, STRN, IPO13, NUBP1, INTS15, CHORDC1, PSTK, PTK2, TUBA1A, COX7C, FDX2, OVOL2, RPP38, YY1, FBLIM1, YEATS4, WDR26, GMPS, MED28, LRPPRC, DCTN1,
GSTT2B, MYADM, KATNB1, DROSHA, ZNF816-ZNF321P, PPP1R7, MRPS35, TOP1, HMGCR, ARID2, ROMO1, CACNB3, POP4, CCDC86, ORC1, UBE2D3, SNRPB2, ETFB, SPCS3, CPNE7, GPI, FNTA, MRPL4, NUP153, NUDT4,
PPP1R15B, NELFE, DSCR4, GET3, UPF3A, COASY, TSEN34, LRRC37B, SUPT4H1, ZNF442, NPIPA1, CTDNEP1, METTL3, TTC4, MED18, E2F6, RFK, H2BC3, CRLS1, FADS2, AATF, KDSR, CFAP20, YBX1, ORC3,
TMED10, ZCCHC9, CYFIP1, FRG2, EGLN1, YAP1, LSM11, HJURP, PEX26, ILK, BUB1, GTF3C5, ANKRD11, AAAS, TAF6L, ANAPC10, ELP2, AAMP, NUP155, LCE2A, DR1, RNF20, OR5K2, NCAPH2, TIGD1,
KNL1, MRPS34, MTPAP, TIMM29, ANKRD49, MRPS7, THOC6, CCDC43, MAU2, NCOA4, DHFR, KNTC1, TEAD4, SURF6, ATP5F1C, MRPS10, RPS27, TFB2M, CHKA, PPM1E, HARS2, NFRKB, CFL1, COX5A, NOTCH2NLA,
PTPMT1, HEMK2, BRCA1, TXNL4B, MRPL39, TPRKB, DSN1, SYVN1, MZT1, WDR33, POGZ, EXOSC9, NUDCD3, PARD6B, CIB4, SLC22A25, DCTN2, BAP1, GTF2H2, CLSPN, TSFM, COG4, OR8K1, NBPF3, FBXW11,
NOL7, TIMM13, WBP1L, SUDS3, LRRC32, API5, H2AC8, HUS1, MRPL15, E4F1, CNOT2, GTF2H3, SERBP1, PDCD7, TCERG1, MRPL18, URB2, SMC5, MRPL41, STX5, MST1, MRPL43, KRTAP5-9, DCTN4, SET,
729574, DDX46, ZFP90, HNRNPCL1, MRPS27, STON1-GTF2A1L, MRPL13, PFN1, COPS2, ITGB7, RARRES2, DHX9, OR2T5, PPIH, DOLK, TARS2, INTS7, COQ4, TADA3, MTRNR2L6, INTS13, ATXN7L3, NOS1AP, H3-3A, RAD51D,
PCDH1, DPM1, UBE2J2, DDX59, TRMT5, EXOC3, ZWINT, STEAP3, DDX21, TNNT1, DPY30, OLFML3, ARF1, DRAP1, ARPC3, ADAT2, MANF, ACIN1, GOLGA8K, CCDC144NL, MAPRE1, NOM1, RPL17-C18orf32, MGAT1, BTAF1,
OR4F21, LSG1, NPIPA5, TP53RK, EPN3, NAA25, IYD, FGF10, ACTR10, ZNF24, ZNF202, SNRNP48, OR1D2, GYS1, BCAR1, TFAM, GAB4, NR2C2AP, FMO1, ZNF74, NPM3, GANAB, BCL2L1, RPL7L1, USH1G,
ANKRD36, PYGM, CENPE, CSNK2A3, MAEA, NUMA1, SEM1, RPL26L1, DNMT1, CEP192, DDX19A, MRPS22, TRIP13, TAF1A, DPH3, WDR24, BTBD9, NOPCHAP1, ACTR1B, BTF3L4, GLTPD2, LTBP3, CENPS, DNAAF10, HNRNPR,
SP2, KIF20A, OSBP, FAAP20, TIMM22, SLC35G6, DNLZ, NELFCD, PNKP, RAD52, RNF5, NAF1, RHOQ, TRAF3, GLRX3, KIFC2, ZNF629, BIRC6, IGSF3, PSMG1, SLBP, TIMM23, MED31, RIPK3, TPBGL,
IPO9, TRIM49C, COX17, NOL11, MRPS25, TEAD3, UTP6, CWC25, MRPS6, MRPL34, ZBTB17, USP39, PSTPIP1, WASHC3, ACR, IFT70A, KCNC3, CBX1, TOR2A, DPH6, EML2-AS1, SLC25A3, MTRNR2L8, PSD4, COX15,
HK2, RSRC2, HAUS8, CLASRP, SUOX, INTS6, IMPDH1, WWTR1, DDX19B, KLF5, VPS35, UTP25, ACTR3, SPTSSA, TXNRD2, PEDS1-UBE2V1, ELOA3BP, RUMY2, NKAPD1, CYP4F11, TSC22D2, MRPS5, ZC3HC1, CHLSN, NEK6,
BRPF1, YTHDF2, RPAP2, NPIPB5, CDAN1, EPC2, DAP3, GRAMD1A, BCAN, KRT18, CXXC1, LCE3C, PPP6R3, MTRNR2L1, CAND1, H3C11, NBEAL1, AGFG2, ZFP69B, H2BC18, CXCL14, DGCR8, MCTP1, ATG2A, ICE2,
NDUFAF8, C1QTNF4, NOLC1, MRPS11, SLC38A7, PABIR1, RND1, ZNF382, MON2, PRKCSH, SLC25A25, SEC61B, BRCA2, DDX6, CWC27, DPF2, SLX9, EIF5B, SRP9, PPP1R14B, ZRANB2, CTAGE9, FLYWCH1, OR4C6, TCL1B,
MBTPS1, ZSCAN20, CNOT1, ANAPC13, CLDND1, EXOSC1, ARID3A, HNRNPA1L2, MRE11, IFNLR1, OR10C1, ATXN10, P2RY2, MYT1L, CABP4, MRPS12, GFM1, GOLGA8R, ZNF676, TMEM132A, TAF13, PA2G4, NEUROG3, OR4K1, MICOS10,
FDPS, ZNHIT6, USF2, LCE3A, ZNF335, CCDC88B, ZC3H3, PI4KB, GPR17, COQ5, SRXN1, MRPL14, PDK2, TRIP6, EGLN2, NSMCE4A
